# BRD-K29415052_NVP-BGT226_A375_24_h_0.04_um

Organism: Homo sapiens
Source: Harmonizome dataset LINCS L1000 CMAP Signatures of Differentially Expressed Genes for Small Molecules
Set type: small molecule perturbation
Association: gene-small molecule associations by differential expression of gene following small molecule perturbation
Measurement: gene expression by L1000 assay

Increased expression (177):
1060P11.3, ADGRE5, AHNAK2, ALDH3A2, AMDHD2, ANK3, APOD, AREG, ARHGEF2, ATF4, ATM, BEX1, BEX4, BHLHE41, CAPN3, CCDC85B, CCNB1IP1, CD24, CD44, CD55, CDC50B, CDK19, CDK5RAP3, CDK7, CEACAM6,
CFD, CHI3L1, CNPY3, CRISP3, CSGALNACT1, CTSK, DARS1, DCN, DDIT3, DDX21, DEPTOR, DNAJB2, DOCK9, DTNA, DUSP10, DUSP5, EIF3D, EIF3F, EIF3L, EIF3M, EIF4B, ETV1, FAR2, FN1, FOXO1,
GALE, GATAD1, GCC2, GOLGA8A, GOLGA8B, GPATCH8, GPRC5A, GSE1, H1-0, HACD1, HLA-E, HMGA1, IDS, IGBP1, IGSF1, IMPDH2, IPO7, ISG20, ITPR3, KCNN4, KDM5B, KDSR, KLF5, KPNA4, KYNU,
LAMB3, LETMD1, LIF, LMO3, LOC399491, LONP2, LPIN1, LRPPRC, LUM, LXN, MAFF, MAP2K5, MAP7, ME2, MET, MGAT4B, MLPH, MNT, MTA1, MVP, MZF1, NEAT1, NMNAT2, NOP53, NPAS2,
NPDC1, NR1D2, NRN1, NT5E, NUPR1, OGT, PABPC4, PAMR1, PARP6, PDLIM1, PHLDA1, PHLDA2, PILRB, PKD1P1, PNKP, POLD4, POLR1D, PPA1, PPIE, PPL, PRAF2, PSD3, PTP4A1, QPCT, R3HDM2,
RALGDS, RBKS, RBM34, RETREG2, RIOK3, RND3, RNF128, RNMT, RPL14, RPL22, RPL28, RPL31, RPL36, RPL4, RPS6KA5, RSL1D1, SAT1, SCD5, SFRP4, SH3YL1, SLC16A6, SLC67A1, SLC6A15, SNHG32, SPATA20,
SQSTM1, SRPX, ST13, STK26, STX1A, SYNJ2, TAF1D, TCEAL4, TCTA, TGM2, TGM4, TM4SF1, TNFRSF14, TOMM20, TPD52, TPP1, TSPAN4, TSPAN8, TSPO, TUG1, UFM1, VEGFC, WEE1, ZDHHC11, ZFAND1,
ZNF277, ZSCAN18

Decreased expression (106):
EFEMP1 AKR1C1 CCND3 MYBL2 COL4A1 CD36 CBR1 RARRES2 NT5DC2 ADI1 MCM10 ALDOC CSTA NEDD9 RAD51C WT1 CSRP2 TUBB2A AKR1C3 SLC16A1 STK17A CDC25A SERPINA1 SPARC GGH
PGAM1 SPARCL1 ENDOD1 GCLM PXDN DTL GATM BCHE GTF2A2 IL32 DSE CTSC GRWD1 LMO2 C7 SHCBP1 TYMS PTK2 LSM1 COL4A2 CD320 IFI27 PTGDS CDKN1A PODXL
NAT1 USP14 DDIT4 CD93 FSTL1 TUBG1 HEY1 RPS6KA1 HMGCS1 RHOB PDZK1 OSBPL8 PLOD2 CDC6 GALNT14 TCTN1 LMNB1 MAP4K4 THY1 TACC1 SLC16A3 PCK1 LBR TGFBI SOSTDC1
KIF20A VDAC1 FABP4 S100A4 GINS1 TNFSF10 FABP6 STMN1 THBS1 PPP1R3C SNN NR2F2 SERPING1 ZFP36L1 VGLL4 KCTD12 KRT5 ECI2 HSPA14 PFKFB3 SKP2 FEN1 RBP1 TMEM14A BST2
HSPA1A VOPP1 LCK ID3 TMEM109 DEFB1
